Organism: Mus musculus (genes given as human orthologs)
Source: ChEA3 benchmark signatures
Content: genes that go up after a single transcription factor is knocked out, knocked down or overexpressed (GEO study)

Genes (230):
ABRAXAS2, ACAT2, ACTB, ACTG1, ADSS2, AKAP11, AKR1A1, ALDH1A1, ANAPC5, ANP32E, ARL3, ARL6, ARPC3, ATP1B3, ATP5MC3, ATP6AP2, AURKAIP1, BASP1, BEX3, BMS1, BNIP3, BSG, BZW1, C1QBP, CALM2,
CCND1, CCT2, CCT5, CDKN1C, CFL1, CHMP4B, CHORDC1, COL5A2, COL9A1, COX5B, COX6A1, CSDE1, CST3, CTNNB1, DDAH2, DDX3X, DENND5A, DKK3, DNAJC7, DNAJC9, DSTN, EEF1B2, EIF1, EIF3F, EIF4A1,
EIF4A2, EIF4B, EIF5A, ELMOD1, ELOVL5, ERH, ERO1A, EWSR1, FABP7, FAT1, FBL, FUS, GAPDH, GARS1, GAS1, GHITM, GJA1, GLOD4, GNAS, GNB2, GOLM1, GRB10, GSTM5, H1-0, H19,
H3-3B, H3C3, HAX1, HES6, HMGB3, HMGCS1, HMGN1, HMX1, HNRNPAB, HNRNPF, HNRNPH3, HNRNPU, HP1BP3, HSD17B12, HSPD1, IGF1, IGF2, INTS6, IRS1, KCNK1, KDM1A, KLHL9, LAPTM4A, LGR4, LMNB1,
MAD2L1, MALAT1, MAP2K1, MCM7, MIAT, MKI67, MMADHC, MORF4L1, MORF4L2, MPND, MRFAP1, NAE1, NAP1L4, NCKAP1, NDUFA13, NDUFA3, NDUFC1, NEDD4, NEUROD1, NNAT, NPC2, NPM1, NSFL1C, NUDT4, NUP62,
OAZ1, P4HB, PABPC1, PABPN1, PAIP2, PAN2, PAPSS1, PBDC1, PBK, PCNA, PCYOX1, PDCD4, PDCD5, PEBP1, PGRMC1, PICALM, PKM, PMEL, PNP, POLR2B, PPIB, PRMT1, PRPF8, PSMA4, PSMC3,
PSMC5, PTPRS, RANBP1, RCN2, RPL10, RPL13, RPL14, RPL19, RPL21, RPL23, RPL23A, RPL24, RPL28, RPL3, RPL35A, RPL36, RPL6, RPL7, RPL7A, RPL8, RPL9, RPLP1, RPLP2, RPS17, RPS2,
RPS23, RPS24, RPS26, RPS28, RPS4XP3, RPS9, RPSA, SCARB2, SKIL, SLC25A3, SLC2A1, SMC1A, SNAP47, SNCG, SNRPG, SNX17, SPG21, SPTAN1, SQLE, SQSTM1, SRRT, SRSF4, SRSF5, STMN2, STMN4,
STX7, SUMO3, SWI5, TACC2, TAGLN3, TCEAL9, TCP1, TECR, TIPIN, TKT, TMA7, TMBIM6, TRIM28, TSC22D1, TSLIG3B, TSPAN14, U2AF1, UBE2C, UQCRB, USP22, UTP3, VASH1, VDAC1, VDAC2, VTI1B,
XIST, YEATS4, YWHAH, YWHAQ, ZIC1

Experiment: ONECUT1 KO MOUSE GSE57917 CREEDSID GENE 1440 UP
